BRD-K01614657_-666_MCF7_6.0_h_10.0_um
Homo sapiens, Harmonizome dataset LINCS L1000 CMAP Signatures of Differentially Expressed Genes for Small Molecules

Set type: small molecule perturbation
Association: gene-small molecule associations by differential expression of gene following small molecule perturbation
Measurement: gene expression by L1000 assay

Increased expression (35):
RPL37A MKNK2 DUSP4 AREG FNDC3B EREG MYC SLC38A2 VEGFA TXNIP GAS1 APOD TSC22D3 IER3 DDIT3 DUSP6 NIBAN1 TNFAIP6 ASPN ACKR3 SERPINA3 ASNS PCK2 DDIT4 SAT1
DNAJB9 TIPARP PSAT1 MT1F MT1X TUFT1 TGFBI HMOX1 FKBP14 TLE1

Decreased expression (10):
ADGRL2, ANXA2, DKK1, DNAJB1, DPP4, EFNB2, FXYD2, HSPA1A, SELENOW, THSD7A
